Lmp1 Manipulates Content Recipient GSE155201 2
Homo sapiens, Enrichr library RNAseq Automatic GEO Signatures Human

Study: GSE155201
Set type: genes differentially expressed between conditions of a GEO RNA-seq study

Up-regulated or higher (250):
CYP24A1, NTN4, ITGAV, AMIGO2, SORBS2, DCBLD1, CCDC69, CCNG2, CEP68, CTSB, ERBB3, CYB561A3, SGPL1, APP, CDH2, ALDH1A3, CFB, OSMR, GARRE1, TOR1B, DENND11, SEC14L2, CTD-3138B18.4, MTSS1, C3,
TNFRSF10D, SATB1, C1R, MAML3, SLC7A2, ATRN, PDGFB, PCDHB14, EFNA1, FAM171A1, FAM167A, SHISAL1, NFE2L1, CTSF, SERPINE2, LYN, SLC39A14, TP53BP2, KLHL24, SNCAIP, VCAN, PCDHGB1, CDH3, TNFRSF10B, FOLR3,
TIMP2, BMF, TBC1D9, SEL1L3, CITED2, IRAK2, MMP13, EGFR, TGFB2, NIPAL4, GALNT6, PLPP3, SGPP2, PMEPA1, GPR107, ITGB5, FHOD3, CANT1, RNF43, BHLHE41, DEPP1, ANTXR1, TRAF3IP3, RFTN1, GPR50,
COL12A1, HSPA12A, CGB8, NRP2, ARL4C, ARRDC4, TENM2, CTSC, ADAM19, APPL2, PRSS12, GNS, SQSTM1, JAG1, IGF2R, CHST15, MIMS2, IFNAR1, NOMO2, SOX4, NFKBIA, ATP1B1, LAMC2, EXT2, NEO1,
EVA1A, GABARAPL1, USP54, NOMO1, ZHX3, STX3, PNMA8A, LAMB3, BCL2L11, TNFSF10, C1QTNF1, BTG2, TPM1, SEMA3C, AFAP1L2, ITGB6, PCDHGC3, SLC2A12, SERPINA3, HSF2BP, FAP, SCPEP1, CDH13, FCHSD2, NDRG1,
FN1, PRDM1, CSGALNACT1, ENC1, BRD3, EXT1, CTSA, ELK3, UBE2H, TSC22D1, PDPN, SERPINE1, SAV1, CA12, B4GALT1, AMTN, NEDD4L, IGFBP7, TNFAIP3, ETS1, RAB31, SOD2, ATP9A, BHLHE40, C1RL,
TPST1, PDPR, SLC46A3, PTPRA, UBL3, LIPG, PIK3IP1, FLRT2, TNC, FLI1, MMP9, RNF152, MBTPS1, IGF1R, APLP2, TPP1, NUAK1, ABCG1, FKBP9, LTBP1, GFPT2, PDZK1, GALNT2, CERK, TBC1D14,
SPARC, TGOLN2, CYTH1, OS9, ST6GAL1, HBEGF, PSAP, TNFRSF6B, EPAS1, HSD17B2, CLDN1, MYL7, C1S, PCDHB2, GLG1, NEDD9, LAMA3, PCDHB10, BTG1, ITM2C, DHRS3, MAN1A1, PLAU, MT-ND4L, LAMP1,
CNTNAP2, GLB1, ST3GAL1, NCSTN, CCDC80, F2R, TGFBI, FBN1, ZNF532, DUSP10, IRF1, ADAMTS1, DUSP16, BAMBI, IL13RA1, MTMR3, CHST11, RNF145, ICAM1, AFAP1, GPRC5A, ITM2B, THSD1, FGFR2, GPR137B,
FBXO32, RAB29, TGFA, ID1, KIF3C, SVIL, MMP10, S1PR1, TRIB2, MADD, NOMO3, ACVR1, PTTG1IP, DRAM1, SERPINA1, ZNF217, ITGB3, MMP2, NCF2, C1orf74, CYP1A1, GTF2IP1, HRH1, FAM114A1, TXNIP

Down-regulated or lower (250):
NDUFB7, TBCA, RPS5, AC073333.1, MAL2, HMGCS1, MRPL12, NDUFAF8, TOMM6, RPL23AP25, FABP5, PAICS, EEF1B2, RPS3, RWDD1, RSAD2, NMU, RBX1, ZWINT, NDUFB8, MTRNR2L6, RPL24, CKS1B, RPL41, RPS16,
RPL9, TMA7, UQCRH, MX2, ATP5PO, PPIA, KRT10, PDSS1, RP11-169K16.8, RPL35A, RPL31, NDUFS3, NOXO1, LSM3, IDI1, CTD-2116N17.1, TOMM5, ADSL, SNRPG, SUCLG1, RPS26, RPL41P2, AC010240.2, MRPL11, EIF2B3,
CSE1L, MICOS10, RPA3, COMMD1, NDUFB6, NPM1, RPL32, NDUFB3, MRPL27, SF3B6, TMEM126A, RPL26, SNRPD1, MSMO1, UBE2N, MMAB, ZNG1C, COX7A2, PPP1R3C, FDFT1, MRTO4, SRSF7, ACSS2, ESD, AC004057.1,
MVD, KRT10-AS1, KRT16, MTRNR2L11, PTTG1, PYURF, MRPL21, INTS4P1, RABGGTB, PAK1IP1, NACA, UGT1A3, MRPS17, FABP5P7, NME1-NME2, ALG14, RPS29, MTRNR2L8, HSPD1, CKS2, RPS15A, RPL22L1, NDUFAF4, CENPN, ADH1B,
RANBP1, MACROD1, RRP7BP, TAF1D, MVK, ADARB2, CCT8, IFI44L, ATP5MK, SYT8, EIF3E, ISG15, RPL17, MRPL3, MTRNR2L4, TMEM97, RPL7, IFI27, MCTS1, AK2, ACAT1, MDH1, BOLA3, UQCRQ, NUP37,
ATP5MC2, RNASEH2C, RPL21, SNRPD2, MT1E, IFI6, MTRNR2L1, MRPL39, HMGCR, SEC61G, RPL14, RP11-234B24.6, RPL11, STAC2, SPRR3, OASL, LSM12P1, EEF1A1P13, HSPE1, TNNI2, RPL17P20, CINP, H2AZ1, RPL35, INSIG1,
ATP5MC3, NBEAL1, TNNC1, KRT13, MTRNR2L12, YJEFN3, GNAO1, IFIT1, ADK, MTLN, CCNB1, SUMO1P3, LDHB, DRG1, CSTA, S100A14, PDLIM2, SLIRP, LEMD1, MRPL20, RPSA, COX5B, RPL34, ATP5PD, ERH,
RPS13, RPL10A, IGFL2, DNAH14, FDPS, NDUFA1, IFI44, GDPD3, DCAF4L1, FAM162A, RP11-717K11.2, SSBP2, COX7B, NUDT1, RPS27A, RPS12, TROAP, EEF1A1P6, SNRPF, RPL23A, ACAT2, RPS18, PPIH, ATP5MC1, OR7E38P,
ATP5ME, CDKN3, EPGN, CENPW, TNNT2, RPS7, ANKRD36C, HSD17B7, NDUFA7, MTCO2P22, NDUFB2, RPS21, RPL39, RPS23, CYCS, RP5-864K19.6, PPA2, BST2, SDHB, CORO7-PAM16, LRR1, PSMA2, SUB1, NPM1P40, RPL38,
NDUFA9, PCLAF, SNRPE, RAN, RPS3A, RPS24, RPL12, RPS6, RAD51C, DCAF13, ATP5MJ, ODC1, C1orf53, ATP5F1C, IFITM1, MICOS13, NPM3, LSM6, RPL9P8, MTRNR2L10, DBI, NME1, FGFBP1, MRPL17, GREP1
